Organism: Homo sapiens
Source: PTMsigDB
Category: sites that change under a treatment, curated by PhosphoSitePlus

Proteins with sites that go up (10):
- AKT1 (AKT serine/threonine kinase 1): S473 up; PMID 15100319, 11254732
- GSK3B (glycogen synthase kinase 3 beta): S9 up; PMID 15561713, 11254732, 21422248
- IRF3 (interferon regulatory factor 3): S396 up; PMID 18356163, 16699525
- MAP3K3 (mitogen-activated protein kinase kinase kinase 3): S526 up; PMID 18308725, 16362041
- MAPK14 (mitogen-activated protein kinase 14): T180 up; Y182 up; PMID 18356163, 17392283, 12133965, 17575268, 15561713, 25799126
- MAPK3 (mitogen-activated protein kinase 3): T202 up; Y204 up; PMID 15466476, 12133965
- NFKBIA (NFKB inhibitor alpha): S32 up; PMID 12759443, 11724787, 12133965, 26195767
- RELA (RELA proto-oncogene, NF-kB subunit): S536 up; PMID 15611276, 12842894, 12759443, 15849198, 17548605, 18097051 and 1 more
- SRC (SRC proto-oncogene, non-receptor tyrosine kinase): Y419 up; PMID 18326860, 17575268
- STAT3 (signal transducer and activator of transcription 3): S727 up; PMID 17575268, 10521505

Signature: LPS
